Organism: Homo sapiens
Source: Enrichr library LINCS L1000 Chem Pert
Set type: genes differentially expressed after treatment with a drug or compound
Resource: https://clue.io/

Up-regulated or higher (31):
ADH5, APOC4, ATG9A, BCL6, C5, CACNB2, CCHCR1, CIRBP, CLOCK, CYP2R1, GRID2, HNRNPA3, LMF1, MNAT1, NMT1, NPHP4, OLFML2B, OR3A3, PLEKHH3, POLR1HASP, PTK2B, RBM15B, URI1, ZNF839, ZNF84,
ZNF93, ZNHIT1, ZNRF4, ZP2, ZPBP, ZRSR2

Down-regulated or lower (34):
AAK1, ATP5PF, ATP6V0E2, BBIP1, C6orf62, CACNA1I, CDC14B, CDC42, CUL9, CYLD, CYP2E1, DNAH3, DTNB, ENPP1, GAPVD1, HADHA, HNRNPL, IFT122, INTS9, ITGB4, KRT8P12, LILRA6, NPAS1, NPAS2, P2RY14,
P2RY2, PRDX6, PREPL, PTPN1, PYCR3, PYY, RBCK1, STX1A, TEAD3

Set: CPC019 HA1E 6H-BRD-K84106030-10.0
